CA-60-RU13_0.1uM
Homo sapiens, Harmonizome dataset NIBR DRUG-seq U2OS MoA Box Gene Expression Profiles

Dose=0.1uM (Novartis)

Set type: drug perturbation
Association: gene-drug perturbation associations by differential expression of gene following drug perturbation
Measurement: gene expression by RNA-seq

Increased expression (27):
- TIMM8B (translocase of inner mitochondrial membrane 8 homolog B)
- TGFB1I1 (transforming growth factor beta 1 induced transcript 1)
- RPS16 (ribosomal protein S16)
- PPDPF (pancreatic progenitor cell differentiation and proliferation factor)
- CD59 (CD59 molecule (CD59 blood group))
- SNU13 (small nuclear ribonucleoprotein 13)
- UBC (ubiquitin C)
- GNG5 (G protein subunit gamma 5)
- CST3 (cystatin C)
- RPS18 (ribosomal protein S18)
- POLR2F (RNA polymerase II, I and III subunit F)
- RPS11 (ribosomal protein S11)
- ZNF90 (zinc finger protein 90)
- SF3B6 (splicing factor 3b subunit 6)
- POLR2L (RNA polymerase II, I and III subunit L)
- PRAF2 (PRA1 domain family member 2)
- MICOS10 (mitochondrial contact site and cristae organizing system subunit 10)
- MMP14 (matrix metallopeptidase 14)
- TRMT112 (tRNA methyltransferase activator subunit 11-2)
- UBE4B (ubiquitination factor E4B)
- TNNT1 (troponin T1, slow skeletal type)
- TPM2 (tropomyosin 2)
- RPP21 (ribonuclease P subunit p21)
- LGALS1 (galectin 1)
- RPS14 (ribosomal protein S14)
- CKLF (chemokine like factor)
- PRRX2 (paired related homeobox 2)

Decreased expression (18):
- POTEF (POTE ankyrin domain family member F)
- UBAP2 (ubiquitin associated protein 2)
- ARHGDIA (Rho GDP dissociation inhibitor alpha)
- ARFGEF2 (ARF guanine nucleotide exchange factor 2)
- HECTD3 (HECT domain E3 ubiquitin protein ligase 3)
- ACTR10 (actin related protein 10)
- MACF1 (microtubule actin crosslinking factor 1)
- PRDX3 (peroxiredoxin 3)
- TGM1 (transglutaminase 1)
- TLCD5 (TLC domain containing 5)
- SMG1 (SMG1 nonsense mediated mRNA decay associated PI3K related kinase)
- TSEN34 (tRNA splicing endonuclease subunit 34)
- ECE1 (endothelin converting enzyme 1)
- SERF2 (small EDRK-rich factor 2)
- SH3BGRL3 (SH3 domain binding glutamate rich protein like 3)
- MTHFSD (methenyltetrahydrofolate synthetase domain containing)
- PAPOLA (poly(A) polymerase alpha)
- SRSF9 (serine and arginine rich splicing factor 9)
